CPC020 MCF7 24H-busulfan-10.0
Homo sapiens, Enrichr library LINCS L1000 Chem Pert

Set type: genes differentially expressed after treatment with a drug or compound
Resource: https://clue.io/

Up-regulated or higher (27):
ATN1, CEBPZ, CLOCK, COPS7B, CWC25, DTNA, FSD1, GABBR2, HAVCR1, INO80B, INPP5B, KCNK15, KDM4A, KRT84, MTCL1, MVB12B, NFIB, OSBPL7, P2RY2, PIN1, PPFIBP2, RACGAP1, TAPBPL, TAX1BP1, TBPL1,
TMCO1, XK

Down-regulated or lower (6):
CRYZ, NALF2, APOC4, EIF1, CCNB1, ASMTL
